# SNAI1 KO MOUSE GSE53107 CREEDSID GENE 1448

Organism: Mus musculus
Source: Enrichr library TF Perturbations Followed by Expression
Set type: genes differentially expressed after knockdown, knockout, mutation or overexpression of the named gene
Resource: http://www.ncbi.nlm.nih.gov/geo/

Up-regulated or higher (331):
Aaas, Acin1, Actb, Actn4, Acvr2b, Adgrl1, Ago2, Aip, Akt1s1, Alg3, Alpl, Ap1s1, Aplp1, Apoc1, Apoe, Arhgdia, Arhgdib, Arid1a, Ascc1, Atic, Atp6v0b, Atp6v1f, B2m, Bag6, Banf1,
Bcam, Bcat2, Bcl7b, Bhlhe40, Bptf, Brd2, Brd4, Bsg, Btg2, Cacnb3, Cad, Capns1, Capzb, Carm1, Ccdc59, Ccl2, Cd68, Cd99, Cdc34, Cdkn1a, Cenpe, Cenpm, Cfl1, Chd4, Cited1,
Clcn2, Cldn4, Cldn6, Clybl, Cnpy3, Commd4, Cope, Coro1b, Cox6b2, Crabp1, Crabp2, Crip1, Crip2, Csnk1g2, Csnk2b, Csrp1, Cst3, Ctcf, Ctxn1, Cuta, Cxxc5, Cyb5r3, Cyba, Cyth2, Dab2ip,
Dancr, Ddx41, Deaf1, Def6, Dohh, Dpp9, Drap1, Dynlrb1, Eefsec, Eif5a, Elof1, Enkd1, Ergic3, Esf1, Exoc3l, Exosc5, Fam222b, Fam98c, Fastk, Fdx2, Fgf17, Fkbp2, Fkbp8, Flna, Flot2,
Fpgs, Frmd8, Fuom, Fxr2, Gabarap, Gan, Gap43, Gapdh, Get3, Gigyf1, Gipc1, Git1, Glrx, Gna15, Gnai2, Gng3, Gngt2, Gnptg, Gps2, Grb7, Gstm2, Gtse1, H2bc13, Hadha, Hcfc1,
Hmox1, Hras, Hsp90ab1, Hspbp1, Ifitm2, Ifitm3, Igfbp2, Ina, Rif1, Irs2, Isyna1, Josd2, Junb, Kat2a, Khsrp, Kif5b, Klf5, Krt8, Lamtor4, Ldb1, Lgals9, Lin37, Lrp6, Lsm2, Ltbp4,
Ly6e, Macroh2a1, Malat1, Mbd3, Mcee, Mdk, Mea1, Med27, Mettl1, Mid1ip1, Mlf2, Mmp17, Mpst, Mpv17l2, Mrpl27, Mrpl36, Mrpl4, Mrps21, Mta2, Mybbp1a, Myl6, Myl9, Mylpf, Nabp2, Nanog,
Ncln, Ndufa3, Ndufaf2, Nfkbid, Nle1, Nme4, Nnat, Nop2, Nr1h2, Nt5dc2, Nubp1, Nudt8, Nupr1, Otub1, Ovca2, Pakap, Pcbp4, Pcdh1, Pcgf1, Pdap1, Pemt, Pex14, Pfdn1, Pfkl, Pfn1,
Pgap2, Phf12, Phlda1, Phpt1, Pi4k2a, Pim1, Pim2, Pimreg, Pkm, Pla2g1b, Pld3, Plekhj1, Pltp, Pmm1, Pold2, Pold4, Polr1h, Pou5f1, Ppdpf, Ppm1j, Ppp1r11, Ppp1r14a, Ppp1r15a, Ppp1r35, Ppp4c,
Ppp5c, Ppp6r1, Praf2, Prmt5, Psmb7, Psme2, Ptk7, Ptpn21, Rab25, Rab4b, Rabac1, Rad23a, Ralbp1, Ralgds, Rbm38, Rnd2, Rnf167, Rnf208, Rnf5, Rpp25, Rras, Rrp1, Rrp9, Ruvbl2, S100a11,
Samd1, Sars2, Sart3, Sbno1, Sec31a, Selenow, Sesn2, Sfn, Shb, Sigmar1, Slc16a3, Slc1a5, Slc29a1, Slc4a2, Slc75a1, Smarca4, Smarcc1, Smc2, Smg7, Smn1, Smtn, Snhg12, Snord104, Snrpn, Snta1,
Spen, Sqstm1, Srm, Srrm2, Ssr2, Stap2, Stard10, Swi5, Tcf3, Tcof1, Tead2, Tecr, Tfpt, Tgif1, Timeless, Tle5, Tmc4, Tmem234, Tmem9, Tmem97, Tomm40, Tpgs1, Trappc1, Trh, Trim71,
Trmt112, Tst, Ttc1, Txn2, Txndc12, Ube2c, Ube2m, Ube2o, Ubn1, Ubqln4, Uchl1, Upf1, Usp10, Usp5, Utf1, Vac14, Vamp8, Vars1, Vat1, Vps25, Vps72, Wbp1, Wbp2, Wdr83os, Xpnpep3,
Zbtb12, Zc3h13, Zc3h18, Zcchc3, Zmat5, Znhit1

Down-regulated or lower (171):
Accsl, Ackr3, Acsl3, Acsl4, Agtr2, Akirin1, Arfip1, Arglu1, Arl5b, Bard1, Bbs10, Bcdin3d, Bivm, Bmi1, Brwd3, Cast, Cbfb, Ccnb1ip1, Ccne2, Ccnj, Ccnl1, Ccp110, Cdk8, Cenpc1, Cenpi,
Chchd2l2, Chordc1, Col5a2, Crnkl1, Ctnnal1, Ctsk, Cyp39a1, Dcun1d4, Ddx43, Depdc7, Dnaaf4, Doc2a, Dpy19l4, Dr1, Dtwd2, Dusp6, Efcab7, Elp4, Ereg, Esyt2, F3, Fam217b, Fbxo25, Fbxo45, Flrt2,
Fubp3, Gask1b, Gem, Gmds, Gna14, Gpsm2, Grem2, Hars2, Ifit2, Il1rl1, Irf6, Itfg1, Itpr1, Itpripl2, Kbtbd7, Kbtbd8, Kctd12, Kdm1b, Kpna3, Kyat3, Lclat1, Mael, Man2a1, Mcf2, Mctp2,
Mier3, Mios, Mkx, Mme, Mmp13, Mmp3, Mphosph8, Mtmr6, Myb, Nap1l2, Ndc1, Nedd1, Ngly1, Nup58, Oga, Orc2, Orc4, Osbpl11, Otud4, Pcmtd2, Pdgfc, Phldb2, Phtf2, Pi4k2b, Plce1,
Ccn3, Pm20d2, Postn, Ppil4, Procr, Pros1, Prpf4b, Psma8, Ptgr3, Ptp4a1, Pwwp3b, Rab30, Rars2, Rhoq, Rnf217, Rsbn1, Rsph4a, Rundc3b, Sec23ip, Sec24d, Septin10, Serpinb2, Sertad4, Shroom4, Skil,
Slc25a14, Slc25a40, Slc30a9, Slc35a1, Slc36a4, Slc39a10, Smarca1, Smim13, Snip1, Socs5, Sp3, Spast, Spata7, Spdyaos, Spta1, Stag2, Stx12, Sumf1, Syap1, Tasor, Tbc1d19, Tek, Tent2, Tfpi2, Thap12,
Thbs2, Tigd2, Tmem45a, Tmx1, Trmt10a, Ttpa, Ube2q2, Ufl1, Ugdh, Ugp2, Usp9x, Vegfc, Vgll3, Wdhd1, Wdr7, Wipf1, Xpo1, Ythdf3, Zbtb41, Zmym2, Zmym6

Study: GSE53107
